Organism: Homo sapiens
Source: Enrichr library LINCS L1000 CRISPR KO Consensus Sigs
Set type: genes differentially expressed after knockdown, knockout, mutation or overexpression of the named gene
Resource: https://maayanlab.cloud/sigcom-lincs/#/Download

Up-regulated or higher (239):
CASP10, SSR3, SURF1, IFI6, SOD3, GNG11, UQCRQ, RND3, EFNB2, CXCL10, DOK5, APOO, GLUD1, SYT11, ALDH6A1, BTN3A1, CD3D, PRAME, HLA-DQA1, SLC4A4, IFI44L, IFIT5, CTBS, KCNJ8, NDUFS4,
CKB, HPSE, COL9A2, PDP1, COXFA4, CPVL, MAGEA6, IL6ST, ASS1, GSPT2, HDAC9, ICAM2, PELI2, ASNS, UQCR11, CDKN1A, LEF1, ABCC4, NMB, NGRN, GCH1, COX7B, SLC16A4, TRIB2, ADIRF,
CFB, NDFIP1, CXCR4, MXI1, ANK2, GNAS, IL13RA2, PIR, KCNJ16, PLBD1, TNFSF10, IFIT3, DDX10, HNRNPL, AKAP12, BBX, SUPV3L1, PNMA2, CEACAM6, LGALS3BP, CAP2, SCML1, PMAIP1, PLAC8, EMP1,
CCNB1IP1, AUTS2, CX3CR1, PLK2, GMPR, SCPEP1, LYPD1, PRKAR2B, LRRC17, ADI1, SLC35A3, FEZ2, FAM162A, CLEC7A, GGT1, DHDDS, OSBPL9, COCH, SLC25A14, STC1, RBP4, IFI44, YAP1, CNN3, P2RX5,
CFI, RRAGD, KIF2C, CHP1, MARCKSL1, DLC1, AQP3, SMAGP, EIF2S3, PLIN1, BBOX1, ACOT9, LBH, JAG1, CREM, OGFRL1, MICB, MAGEA3, CHST2, ANK3, CCNI, TSPAN8, NMU, ZIC1, EDN1,
MX2, LPAR6, CXCL11, RELB, CD96, PTGER4, ID4, DLK1, KCNJ2, DDIT3, TOX, LYN, FRZB, CTH, SHOX2, CSRP2, CES2, SYNJ2, ATP6V0E2, SCD5, IL7R, GALC, PRKCQ, PLAAT4, RHOBTB1,
DPYD, TENT5C, ANXA3, TWIST1, RABGAP1L, ERAP2, NELL1, LIMCH1, XAF1, ZSCAN18, NEDD9, COX7A2, FUT8, OPHN1, FGFR3, RBMS3, RGS4, RASGRP1, SAT1, KRT15, GPRC5A, ENC1, DKK1, TM4SF1, SELENBP1,
BAMBI, NR4A2, NDUFA3, MCUR1, PBLD, PPA1, PPDPF, CITED2, FOLR1, PTX3, ATP5PD, RPL36, TMSB15A, S100A11, MAB21L1, CST7, CHAC1, ASL, ADD3, LYRM1, FAM171A1, GTPBP8, IDO1, IL2RG, LTF,
RNF19B, CRABP1, EGFL6, IFIT2, FRS2, EPHA4, IFI27, EZR, VLDLR, LPAR1, ELL2, ATF3, ADGRF5, FCGBP, KRAS, UCHL1, KLF2, SLC2A3, LGALS2, IFIT1, PMEL, KLF9, KLRB1, RPA3, CDH6,
PLAAT3, KLF4, HK2, VTCN1, MXRA7, DHRS7, ACOT13, RSAD2, TFPI, GALNT1, JUND, GUCY1A1, RGS5, TUBB2B

Down-regulated or lower (247):
VCAN CPOX MAP7 RAD23B PPFIA1 HEPH UBR5 RFC5 SELENOP SLC38A1 HELLS FASN CAPN1 SCRIB ZNF589 SRSF1 OLFM1 PPARG MREG HNRNPA2B1 CCT3 MCL1 MEIS1 SLC39A6 KLF6
ESR1 GRB14 KLHL41 PLXNC1 HNRNPAB RAPGEF4 SFPQ TFF3 HMGB3 JAK1 ROCK2 LXN SNAP25 HSPA4L PLN NAA50 HS2ST1 GAS1 KIF20A NAV2 DNAJB6 RARRES1 ABHD6 VPS72 PRPF19
CA3 FAP FEN1 HNRNPA0 HPGD ESRP1 CCND2 RAN ST14 FDPS FXYD6 FDXR LPCAT1 ACTN1 SGPP1 SIRT3 PSMD3 FANCL ARPP19 PLCL2 OSR2 TCN1 EMILIN1 SCAMP5 NFATC3
PAEP ATAD2 FADS2 RAD21 THY1 CALB1 CUX1 PBX3 MYH2 PTPRE SPON1 MMP9 SGMS1 KLF10 HNRNPM ZFP36L2 HSD11B1 GRIA2 CIT PYCARD DDB1 PCNA DRAM1 NNMT TNFAIP6
CYP1B1 XYLT1 P4HB RPL10 MCM7 RPS6KA1 PCSK1 SYT1 KMT2A EIF4A3 EIF3B NCOR2 CACNA1D INSR MYL2 SIRPA FERMT1 ATXN1 NCF2 EXOSC4 SMARCD2 MFAP5 SLC1A1 AMMECR1 PLK1
C1QTNF3 C3 STK10 SMTN NLRP2 SNRPB EEF1A2 COL15A1 CYP2A6 MMP3 UNG FTO SPARCL1 MYBL2 EHD3 LMNB2 CCNB1 TFAP2C SNX10 FUS PPP1CA MGLL TCIM MAP3K5 FOXL2
AKR7A2 PLXNB1 TSPAN7 DEXI CXCL12 NFKBIE CXCL5 INHBA CCNF INTS8 TAGLN SEC61A1 PUF60 KCTD3 PSD3 FLNA KCNK3 SORL1 GGA1 APOD DLG5 SPHK1 ALDH1A1 HTATIP2 ACP5
MYOT TBC1D16 REV3L SCGB2A2 TESC ANKLE2 KRT8 RBM38 CAMP ICMT GPSM2 USP7 CLDN8 CALCA TBC1D9B CACNB2 TFF1 CLEC11A DEPTOR SLC23A2 EPHB4 ANO1 LUM SLC30A1 CALHM2
DSP THBS2 PEG3 RAB25 MYBPC1 SPOCK1 DACH1 RGCC SLC43A3 ACTA2 MAP2K6 SCG3 SERINC5 MMP2 PLA2G7 RBM26 TNS3 TMEM51 COL4A2 KRT7 ADAMTS5 PTGIS CCDC86 ITGAV CRK
PSMC3 MCM2 IL20RA DHRS2 SLC7A5 AHNAK MYO5C LTBP3 CD14 DOCK4 PLCB1 WT1 SPINT2 KCNN4 XPO7 KPNA2 PALLD QPCT FBXO21 TMEM100 CCDC47 CCP110

Set: DLG4
